Organism: Homo sapiens
Source: Enrichr library LINCS L1000 Chem Pert
Set type: genes differentially expressed after treatment with a drug or compound
Resource: https://clue.io/

Up-regulated or higher (143):
- ABCA5 (ATP binding cassette subfamily A member 5)
- ABCF2 (ATP binding cassette subfamily F member 2)
- ACKR4 (atypical chemokine receptor 4)
- ADGRL4 (adhesion G protein-coupled receptor L4)
- AMDHD2 (amidohydrolase domain containing 2)
- ANGPTL2 (angiopoietin like 2)
- ANKRD10 (ankyrin repeat domain 10)
- ANKRD6 (ankyrin repeat domain 6)
- AP2S1 (adaptor related protein complex 2 subunit sigma 1)
- AQP1 (aquaporin 1 (Colton blood group))
- ARHGAP28 (Rho GTPase activating protein 28)
- ARID5B (AT-rich interaction domain 5B)
- ARIH1 (ariadne RBR E3 ubiquitin protein ligase 1)
- ARSD (arylsulfatase D)
- ASIC2 (acid sensing ion channel subunit 2)
- ATP11A (ATPase phospholipid transporting 11A)
- ATP2B1 (ATPase plasma membrane Ca2+ transporting 1)
- ATP2B3 (ATPase plasma membrane Ca2+ transporting 3)
- ATP2C1 (ATPase secretory pathway Ca2+ transporting 1)
- ATPAF2 (ATP synthase mitochondrial F1 complex assembly factor 2)
- ATRX (ATRX chromatin remodeler)
- BAG4 (BAG cochaperone 4)
- BAP1 (BRCA1 associated deubiquitinase 1)
- BCL11B (BCL11 transcription factor B)
- BCLAF1 (BCL2 associated transcription factor 1)
- BCR (BCR activator of RhoGEF and GTPase)
- C11orf71 (chromosome 11 open reading frame 71)
- CA14 (carbonic anhydrase 14)
- CACNA1D (calcium voltage-gated channel subunit alpha1 D)
- CACNA1G (calcium voltage-gated channel subunit alpha1 G)
- CALU (calumenin)
- CAP2 (cyclase associated actin cytoskeleton regulatory protein 2)
- CAPN10 (calpain 10)
- CARD8 (caspase recruitment domain family member 8)
- CASP6 (caspase 6)
- CBX3 (chromobox 3)
- CCDC59 (coiled-coil domain containing 59)
- CCDC6 (coiled-coil domain containing 6)
- CCL25 (C-C motif chemokine ligand 25)
- CCND2 (cyclin D2)
- CD4 (CD4 molecule)
- CD44 (CD44 molecule (IN blood group))
- CDADC1 (cytidine and dCMP deaminase domain containing 1)
- CDC40 (cell division cycle 40)
- CENPF (centromere protein F)
- CENPS (centromere protein S)
- CEP76 (centrosomal protein 76)
- CERS4 (ceramide synthase 4)
- CHD1L (chromodomain helicase DNA binding protein 1 like)
- CHD8 (chromodomain helicase DNA binding protein 8)
- CHST3 (carbohydrate sulfotransferase 3)
- CRELD2 (CRELD disulfide isomerase 2)
- CSTF2T (cleavage stimulation factor subunit 2 tau variant)
- CYLD (CYLD lysine 63 deubiquitinase)
- CYP51A1 (cytochrome P450 family 51 subfamily A member 1)
- DDX28 (DEAD-box helicase 28)
- DMWD (DM1 locus, WD repeat containing)
- DSG2 (desmoglein 2)
- DTNA (dystrobrevin alpha)
- DYNLT1 (dynein light chain Tctex-type 1)
- DYRK1B (dual specificity tyrosine phosphorylation regulated kinase 1B)
- ECH1 (enoyl-CoA hydratase 1)
- EI24 (EI24 autophagy associated transmembrane protein)
- ENTPD4 (ectonucleoside triphosphate diphosphohydrolase 4)
- EPOR (erythropoietin receptor)
- EZH2 (enhancer of zeste 2 polycomb repressive complex 2 subunit)
- FAIM (Fas apoptotic inhibitory molecule)
- FGF5 (fibroblast growth factor 5)
- FRY (FRY microtubule binding protein)
- FTSJ1 (FtsJ RNA 2'-O-methyltransferase 1)
- FUT6 (fucosyltransferase 6)
- G3BP1 (G3BP stress granule assembly factor 1)
- GABRB3 (gamma-aminobutyric acid type A receptor subunit beta3)
- GINS2 (GINS complex subunit 2)
- GZMA (granzyme A)
- H2AX (H2A.X variant histone)
- H2BC4 (H2B clustered histone 4)
- HAVCR1 (hepatitis A virus cellular receptor 1)
- HCFC2 (host cell factor C2)
- HCG4B (HLA complex group 4B)
- HFE (homeostatic iron regulator)
- HIC2 (HIC ZBTB transcriptional repressor 2)
- HNF4G (hepatocyte nuclear factor 4 gamma)
- HNRNPA3 (heterogeneous nuclear ribonucleoprotein A3)
- HOMER2 (homer scaffold protein 2)
- IKBKB (inhibitor of nuclear factor kappa B kinase subunit beta)
- ITGB1 (integrin subunit beta 1)
- ITIH4 (inter-alpha-trypsin inhibitor heavy chain 4)
- ITPR1 (inositol 1,4,5-trisphosphate receptor type 1)
- IVNS1ABP (influenza virus NS1A binding protein)
- JPT2 (Jupiter microtubule associated homolog 2)
- KARS1 (lysyl-tRNA synthetase 1)
- KAT8 (lysine acetyltransferase 8)
- KIF5C (kinesin family member 5C)
- KLHDC8A (kelch domain containing 8A)
- KXD1 (KxDL motif containing 1)
- LAP3 (leucine aminopeptidase 3)
- LMCD1 (LIM and cysteine rich domains 1)
- LMO4 (LIM domain only 4)
- LOXL3 (lysyl oxidase like 3)
- MATR3 (matrin 3)
- MPP3 (MAGUK p55 scaffold protein 3)
- MYOZ2 (myozenin 2)
- NABP1 (nucleic acid binding protein 1)
- NIPSNAP1 (nipsnap homolog 1)
- NOP14-AS1 (NOP14 antisense RNA 1)
- NOS3 (nitric oxide synthase 3)
- NPC1 (NPC intracellular cholesterol transporter 1)
- NPM1 (nucleophosmin 1)
- NPRL3 (NPR3 like, GATOR1 complex subunit)
- NUSAP1 (nucleolar and spindle associated protein 1)
- ODR4 (odr-4 GPCR localization factor homolog)
- OGFRL1 (opioid growth factor receptor like 1)
- P4HA2 (prolyl 4-hydroxylase subunit alpha 2)
- PCK2 (phosphoenolpyruvate carboxykinase 2, mitochondrial)
- PDE4DIP (phosphodiesterase 4D interacting protein)
- PNP (purine nucleoside phosphorylase)
- PPFIBP2 (PPFIB scaffold protein 2)
- PPIA (peptidylprolyl isomerase A)
- PPIL2 (peptidylprolyl isomerase like 2)
- PPP1CC (protein phosphatase 1 catalytic subunit gamma)
- PRCP (prolylcarboxypeptidase)
- PRKAG2 (protein kinase AMP-activated non-catalytic subunit gamma 2)
- PWP1 (PWP1 homolog, endonuclein)
- RAB3GAP2 (RAB3 GTPase activating non-catalytic protein subunit 2)
- RAD50 (RAD50 double strand break repair protein)
- RBMS1 (RNA binding motif single stranded interacting protein 1)
- REG1CP (regenerating family member 1 gamma, pseudogene)
- RFC2 (replication factor C subunit 2)
- SH3BP5 (SH3 domain binding protein 5)
- SLC14A2 (solute carrier family 14 member 2)
- SLC5A6 (solute carrier family 5 member 6)
- SOS2 (SOS Ras/Rho guanine nucleotide exchange factor 2)
- SYK (spleen associated tyrosine kinase)
- TAF1A (TATA-box binding protein associated factor, RNA polymerase I subunit A)
- TAF4 (TATA-box binding protein associated factor 4)
- TBC1D1 (TBC1 domain family member 1)
- TCERG1 (transcription elongation regulator 1)
- TLCD3A (TLC domain containing 3A)
- UBQLN2 (ubiquilin 2)
- UGCG (UDP-glucose ceramide glucosyltransferase)
- UTP14A (UTP14A small subunit processome component)
- XBP1 (X-box binding protein 1)

Down-regulated or lower (130):
AAK1, ABHD5, ACAA1, ACKR1, ADCK2, ADGRE3, ADRA1A, AFF1, AGGF1, AKAP10, ALDOB, ANKRD12, AP3S2, ARF4, ASF1A, B3GALT1, B4GALT7, BAHD1, BHLHE40, BLNK, BLOC1S1, BMAL1, BMP1, BRD3OS, C19orf53,
C6orf120, CACNA1I, CALCRL, CALM3, CALR, CANT1, CAPN3, CASKIN2, CASP7, CCDC144A, CCDC7, CD81, CDC25A, CDK10, CDKL3, CDKN1C, CENPC, CES2, CHN1, CHST3, CLDN18, CLEC5A, CLN3, CNGB1, CNNM3,
CNTNAP1, CPA4, CPD, CRISP3, CRK, CRTC3, CRY2, CRYBB1, CYP1A1, CYP2W1, DHRS2, DKC1, DLGAP5, DLK2, DNPH1, DNTTIP2, DPF2, DRAP1, DST, DYNC2LI1, EBNA1BP2, EML3, EP300, EPS8, ERBB2,
ERGIC3, FERMT1, FH, FKBP1A, FLAD1, FN1, FPGT, GABRP, GAST, GPRC5B, GRID2, H2BC8, HESX1, HFE, HLA-DPA1, HLA-DRB6, HMGCS1, HSPH1, IGF2R, IL17RC, IL1B, INVS, KIT, KPLCE, LBR,
LRP10, LRRC41, MACF1, NPBWR2, NRAS, PLS1, PMAIP1, PPP1R16B, PRB1, PSG3, RBM15B, RNF34, RPL18, RPL39L, RPP38, RRP8, RSRP1, SNCA, SPINK2, SPP1, TADA3, TENT4A, TIMCC, TMEM258, TP53BP2,
TRIM2, UBE2L6, USP14, VCAN, ZNF586

Gene list: CPC006 A549 24H-narciclasine-10.0
